# CEACAM5

Organism: Homo sapiens
Source: Enrichr library LINCS L1000 CRISPR KO Consensus Sigs
Set type: genes differentially expressed after knockdown, knockout, mutation or overexpression of the named gene
Resource: https://maayanlab.cloud/sigcom-lincs/#/Download

Up-regulated or higher (247):
ABAT, ABLIM1, ACKR3, ACTR2, ADA, ADAM10, ADD3, ADGRL2, ADM, AGPS, AGT, AK4, AKAP12, AKR1C3, ALCAM, ALDH7A1, ANGPT1, ANXA1, AOC1, AP2B1, AQP4, ASS1, ATF3, ATP9A, AUTS2,
B3GNT2, B4GALT5, BAALC, BAMBI, BBX, BCAT1, CADM1, CALB1, CARMIL1, CCDC6, CCN2, CDKN1A, CEBPG, CEMIP, CHD7, CHI3L2, CLDN3, CLDN7, CNOT4, COBL, COG5, CORO2B, CPD, CRIPT, CRYAB,
CTBS, CXCL1, CXCL3, CXCL5, CXCL8, DKK1, DLK1, DOK5, EDN1, EFHD1, EIF5, EMX2, ENC1, ERAP2, ERBB4, ETHE1, EXOC5, F2RL1, FABP7, FAM171A1, FAR2, FEM1C, FEZ1, FHL1, FLRT3,
FN1, FNDC3B, FOXC1, FOXG1, FRMD4B, GABRP, GALC, GAP43, GASK1B, GATA6, GFAP, GLUL, GNA13, GNAS, GPM6A, GPM6B, GPR37, GRAMD2B, HACD1, HDAC9, HERC6, HIVEP2, HMGCS1, HMOX1, HS2ST1,
HSP90AA1, HTRA1, ID4, IFI27, IFI35, IFI44, IFI44L, IFI6, IFIH1, IFIT1, IFIT2, IFIT3, IFIT5, IFITM1, IFITM2, IL13RA2, IL1A, IL6ST, INHBA, IRF1, ISG15, ISG20, ITCH, ITM2A, KDM5A,
KLF4, KLF6, KLF9, KLHL24, KPNA4, KRT19, KRT23, KRT5, LAMP3, LCN2, LMCD1, LMO4, LRRC17, MAFF, MAGEA3, MAP7, MX1, MYB, MYL12B, MYOF, NCOA3, NDRG1, NEBL, NEDD9, NFAT5,
NRCAM, NREP, OAS2, OAS3, OAT, OLR1, PADI2, PDP1, PELI2, PENK, PHYH, PI3, PLCB1, PLSCR1, PMAIP1, PNMA2, PRKAA1, PROM1, PSMB8, PSMB9, PTGER4, PTGS2, PTHLH, PTK2B, PTPRD,
PTX3, RAB14, RALA, RC3H2, RCAN1, REEP5, RELB, RFTN1, RHOBTB3, RIPK2, RIT1, RSAD2, RTP4, S100A14, S100A8, S100A9, S100P, SAMD9, SAT1, SCG2, SCRG1, SCYL2, SELE, SERPINA3, SERPINB2,
SGPP1, SH3GLB1, SIPA1L1, SLC12A2, SLC15A2, SLC1A3, SLC27A2, SLC2A10, SLC2A3, SLC2A5, SMURF2, SNX7, SORL1, SOX9, SSBP2, SSR3, STAT1, STAT3, STK38L, SUGCT, SYT11, TANK, TAP1, TDRD7, TENT5A,
TFDP2, TFPI2, TIMM22, TJP2, TM4SF1, TNFAIP3, TOX, TPM4, TRAM1, TRIM22, TRPS1, TUBB2A, TUBB2B, UBE2L6, USP18, WASL, YPEL5, ZBTB10, ZBTB38, ZIC1, ZNF165, ZNF91

Down-regulated or lower (244):
ITIH5, HOXB6, SPON2, PDLIM7, WASHC4, CXCL9, ZNF185, HMG20B, SLC19A2, IMPDH1, ITGA3, PRKCSH, PLK1, AP2M1, SLC17A9, DES, PNPLA6, CST6, IGF1, NVL, KANK2, TPSB2, TGM2, BIRC5, MET,
PAN2, MICU2, CDC34, TPSAB1, EFHD2, DVL1, CEBPA, POU2AF1, CCNL2, CRISPLD2, OLFM1, ACSL1, SUV39H1, CXCL14, MAEA, KIF18B, CD320, PLIN1, RAB38, XK, CD1C, DPT, PTPN3, PMCH, PMEL,
NEFH, GZMK, EXOSC7, NELL2, DEGS1, CDC42BPB, ZBTB18, ADH1B, CD8A, PAFAH1B3, CAV1, PIM2, JADE2, SLURP1, ITPR3, C7, YTHDF2, GRB14, ZCCHC24, HPGD, NBL1, SERPINF1, FIS1, FLNA, L1CAM,
HLA-DQB2, TMEM45A, NXN, FGL2, IGFBP4, P4HB, GOLGA8A, CDK19, BRCA1, STK32B, CCDC92, SLC35E2B, GC, BCHE, PPFIBP2, EEF1A2, LIG1, FGFR1, ESPL1, TBC1D9, THOP1, MLPH, ESYT1, NUP107, ARG2,
SCARB1, RARRES2, BANK1, WDR13, GREM1, HERPUD1, PLEKHA5, TROAP, A2M, HLA-DMB, TNFRSF14, NMU, CCR2, CD36, CCL19, INTS1, FBLN1, TGFB1I1, GGA1, LUM, NOC2L, SRD5A1, TBC1D16, ZFP36L1, NFE2L3,
HLA-DPA1, CCNF, SPARCL1, TNS3, FADS2, IL10RA, IRF8, INHBB, LSM5, DNM1, IL7R, TMEM204, PYCARD, ERBB3, ESR1, COL6A2, PTP4A2, LRCH4, PLA1A, KRT1, IFT81, PLN, ATP5F1D, CHRDL1, TMEM158,
TMX4, SLC29A1, PPOX, NETO2, CXCL12, LEF1, OTUD3, RPL10, CENPB, COL7A1, HLA-DPB1, POLD1, DSG1, ICMT, EMP3, LTB, HLA-DQA1, TM7SF2, FOXM1, CD40, GNG12, CIRBP, CFD, CCL21, KDM5D,
SLCO4A1, USP13, SNRPE, MYH11, KIF20A, EIF3B, ARNT2, TGFB1, PRDX2, KIF14, THAP7, TNC, CNPY2, ADGRF5, CFH, CTSE, POLE, CYP2C18, KCNK3, ACADVL, SLC6A8, PTGER3, NNMT, C1R, GTSE1,
MAZ, DNAJA3, C4BPA, NCAPD3, PIEZO1, ASPN, TACC3, TCN1, FAM13A, CDCA3, AKT1, COPS7A, DDX11, TBL1X, LDOC1, SPINK1, CLEC10A, LRRC47, CTSH, GZMA, EML3, SRM, CHN1, EHBP1L1, CD209,
NPTX2, FHOD3, HOXB2, GLB1L2, PACSIN2, JCHAIN, ORC1, SCUBE2, SAMM50, LTBP4, FASN, ANXA10, NUMA1, TNS1, PSCA, ADIPOQ, RUFY3, SIGLEC15, GABBR1
